Organism: Homo sapiens
Source: Enrichr library LINCS L1000 Chem Pert Consensus Sigs
Set type: genes differentially expressed after treatment with a drug or compound
Resource: https://maayanlab.cloud/sigcom-lincs/#/Download

Up-regulated or higher (247):
CYP4B1, PFKM, USP6NL, CDH1, KIF23, INSR, PYCARD, BEX4, ASS1, DOCK2, BAHCC1, ZIC3, IRS2, DUOX2, SPEN, ADA2, TIMM9, NQO1, SINHCAF, PIH1D1, ANXA10, REG1A, ZDHHC6, DYRK2, SRSF1,
PPA2, PSCA, RIMS3, CYBA, YBX3, OGFRL1, GALC, ZNF7, ACSL1, FABP5, GALNT7, ANXA6, BMP2, FAM216A, PNN, CYB561, TRIP6, ACD, SERPING1, SRPX, RNF130, TMEM164, EMP2, FBXO5, JCHAIN,
KRT19, OLFM1, MAN1C1, CNBP, INSM1, NLGN4X, LTA4H, RAB11FIP1, TESC, RRP12, NR2F2, PLAAT3, TBC1D9B, RFC3, ARHGEF6, NCKAP1L, CRH, RFC5, GPX1, TIAM1, STEAP3, RBM47, CDK2AP1, C2CD2, TACSTD2,
MARCKS, ANKRD1, PDIA3, SLIT2, HNRNPAB, LY86, DST, COTL1, BOP1, PPP2R5E, CTSH, HHEX, GALNT12, SCD5, SELL, MCM10, PFN2, PARP4, CELF2, AHNAK, ADGRF5, NT5DC2, MRPS2, GAL, STARD13,
TENT5A, LGALS3BP, CTBP2, ID1, INAVA, RGS5, CCNG1, CDCA4, TCN1, PBX3, KCNQ1, ALOX5, ZBTB18, RFC2, NREP, ANK2, ISG15, AP1S2, SOX11, HGF, UCP2, SCAF4, SPINK1, TFF1, TFPI2,
LY96, NPY1R, EEF1D, PTX3, ABAT, STUB1, FKBP10, CTSE, RBM26, FBP1, RAD23B, KPNA2, ESD, POU2AF1, SLC39A4, PLAC8, CA12, PAK1, KIF5C, NHP2, TLE1, F2R, AGR2, MYO1B, FBXO11,
SORD, CD99, IRX5, LCP1, CDK6, RAD51C, UTP3, PLIN2, CRABP1, SLC43A3, MTHFD1, TSPAN8, CPSF6, GNAQ, PALLD, ARPC1A, VPS28, ALDOB, ARMC9, ITGA4, TYRP1, MKI67, PLXNC1, PTPRK, NUP85,
RRS1, DLC1, LMNB1, CHD7, HSPG2, PLS3, NID1, GNAS, TPD52, PCYOX1L, MKNK2, LAT2, PCNA, PDZD8, MYL9, MTA1, KRT7, MZB1, EIF5A, PARP2, VAMP8, HAL, OLFML2A, GALNT2, ATXN7L3B,
URI1, EXO1, PTEN, CDV3, E2F2, RADX, NELL2, RRM2, DEPTOR, NRCAM, BID, MXRA5, IFI44L, ESRP1, KLF6, PSIP1, NR2F1, SET, ARMCX2, CD40, PTP4A2, RNASET2, LHFPL6, HDAC9, C1QBP,
SRSF6, NME4, BEX1, PLTP, PUF60, ESRP2, GAS7, PLK2, ADH1B, AGTPBP1, MYH10, GPSM3, MYBL2, GSR, ME2, SYBU, SORL1, MAOA, CITED2, CENPU, GALNT3, TM9SF3

Down-regulated or lower (247):
CFB, ANKRD12, SCGB2A1, UFL1, RRAS2, CD177, PSMD11, NDFIP1, MTRR, DDIT3, NARF, PRSS21, PIN1, CD52, SNX11, PPOX, PGM3, NFAT5, MN1, KRT14, SERPINE2, DNAJB1, TKTL1, CDC42EP3, NPR3,
TEFM, CBX1, PSMD2, ANXA13, RRP8, PDE2A, IGFBP6, PRF1, GMPR, MAGT1, IRF2, SLC6A8, CHI3L1, PRKD3, EFNA1, ECM1, KRT17, MPZL2, CANT1, PGAM1, CLU, ATF1, KLRB1, GZMA, KIAA0753,
PRKCQ, TRIB3, DNAJB9, NKX3-1, IFRD2, APOH, SHB, COCH, DSP, TNFAIP6, UFM1, ANKRD10, SERPINA6, COX7A2, HMGCS1, ATXN1, ACSL3, PLOD2, A1CF, SPRR1B, NSF, CRELD2, SNAI2, HNMT, DUSP2,
SERPINI1, TF, DCUN1D4, ANPEP, GYG1, EPN2, COL9A2, SYNJ2, PDGFRA, RGCC, CLEC2B, PDE4D, EGLN3, BBX, APTX, PLPPR1, ERG28, INTS6, ELOVL5, APOBEC3C, CCDC86, CDS1, TRIM38, TEX10, MANSC1,
S100A8, ISG20, PDGFC, MAOB, PTPRD, SLC26A2, LYZ, TIPRL, TTC33, HOPX, CARD10, MEIS2, THBS1, WIF1, SDCBP, SAR1B, HMGCR, GOLT1B, CD59, NBL1, GSAP, CDC20, CRIP1, MAPKBP1, OPTN,
KRT5, RNF13, TM4SF1, PCK1, RBP4, COL4A6, GSTT1, INSIG1, DOCK10, SLC22A4, GPR161, SERPINA3, CLDN10, PPP1R3C, RABGGTB, GPC3, FDFT1, PLPP3, SC5D, MSMO1, HERPUD1, HSD17B7, MAGEA3, ASRGL1, ENPP1,
AQP1, NDUFA6, CKB, DAB2, GZMB, CD34, PLA2G2A, MICAL3, IKZF1, CD200, SERPINA5, CDK7, QSOX1, SCGB1D2, CFH, KCNN4, DDIT4, KRT6A, REXO2, FKBP11, RGL1, NT5E, KDM5A, BET1, HACD2,
GK, AQP3, CREB3, COL7A1, PHLDA1, HSPA13, NUPR1, NEU1, SPARCL1, PLLP, TRPS1, IFNG, MAPK1, SRGN, TSC22D1, COBL, ENPP2, MICAL2, SLC38A1, COL9A3, KRAS, TOR1AIP1, MICALL1, DIPK1A, SLC47A1,
HMOX1, MB, IL17RB, PCSK1N, JUP, PAGE4, HLF, SDF2L1, KRT81, MAP7, CEACAM1, NRIP1, ANGPT1, DNAJA3, ABCG1, TNFSF4, SLC39A14, PEG3, DOCK9, TNFAIP8, PYROXD1, B4GALT5, ATP6V1D, COL2A1, SLC16A1,
RABGAP1, FGFR3, MDK, TMF1, SUZ12, KANK1, PROM1, CPM, FZD10, TIMM17A, LARP6, CYB5R2, RASGRP1, GRB7, UBE2G1, KRT15, PITX1, ANG, TUFT1, SCRG1, TFPI, COMP

Set: ICI-89406
